Organism: Homo sapiens
Source: Enrichr library LINCS L1000 Chem Pert
Set type: genes differentially expressed after treatment with a drug or compound
Resource: https://clue.io/

Up-regulated or higher (82):
ABI2, ADA, ADH5, ADRA2B, ARID4B, ATF1, BAG3, BCL7C, BHLHE40, C6orf15, CA4, CAPG, CCDC144A, CCNA2, CD4, CHD4, CLCNKB, COX7A2, CPA2, CPD, CROCCP3, CRYZ, CTNNAL1, CYP2R1, DBI,
DCAF11, DPT, DTNA, DUSP6, EFCAB11, EHD2, EI24, EIF3A, ENDOU, ENTREP3, EPAS1, GRIK1, GRM4, H2BC8, HAVCR1, HDAC6, HNRNPH3, HTR5A, HUNK, IDUA, IFNGR1, IKZF4, IL12A, IL17RC, KCNK5,
KDM4A, KIF22, LEPR, MISP, MLEC, NOS3, NPAS2, NPHP4, NPR1, NRP2, P2RY2, PATJ, PCDH1, PLCE1, PPP1CA, PPP2R3C, PPP2R5B, PRAMEF11, PRR14, PSMB5, PTGDR, PTGES, RFC5, SMAD3, SYNRG,
TAOK2, TAPBPL, TCP11L1, TXNRD1, WFDC8, ZNF451, ZNF768

Down-regulated or lower (105):
- ACTB (actin beta)
- ADCY1 (adenylate cyclase 1)
- AKT1 (AKT serine/threonine kinase 1)
- ALAD (aminolevulinate dehydratase)
- ALOX12 (arachidonate 12-lipoxygenase, 12S type)
- ALOX12B (arachidonate 12-lipoxygenase, 12R type)
- AMD1 (adenosylmethionine decarboxylase 1)
- AMH (anti-Mullerian hormone)
- AMZ2 (archaelysin family metallopeptidase 2)
- ANKRD36BP2 (ankyrin repeat domain 36B pseudogene 2)
- APP (amyloid beta precursor protein)
- ARHGAP25 (Rho GTPase activating protein 25)
- ARIH2 (ariadne RBR E3 ubiquitin protein ligase 2)
- ARL1 (ARF like GTPase 1)
- ARL4C (ARF like GTPase 4C)
- ARMC9 (armadillo repeat containing 9)
- ARRB2 (arrestin beta 2)
- ATP5MJ (ATP synthase membrane subunit j)
- ATP6V1D (ATPase H+ transporting V1 subunit D)
- ATP8B4 (ATPase phospholipid transporting 8B4 (putative))
- ATPAF2 (ATP synthase mitochondrial F1 complex assembly factor 2)
- ATXN7L1 (ataxin 7 like 1)
- AURKA (aurora kinase A)
- BABAM2 (BRISC and BRCA1 A complex member 2)
- BAD (BCL2 associated agonist of cell death)
- BTC (betacellulin)
- BZW1 (basic leucine zipper and W2 domains 1)
- C2CD2 (C2 calcium dependent domain containing 2)
- CALML5 (calmodulin like 5)
- CAPRIN2 (caprin family member 2)
- CAPZB (capping actin protein of muscle Z-line subunit beta)
- CASP3 (caspase 3)
- CCDC81 (coiled-coil domain containing 81)
- CD33 (CD33 molecule)
- CD86 (CD86 molecule)
- CDK5RAP3 (CDK5 regulatory subunit associated protein 3)
- CDKL5 (cyclin dependent kinase like 5)
- CES3 (carboxylesterase 3)
- CFLAR (CASP8 and FADD like apoptosis regulator)
- CHD9 (chromodomain helicase DNA binding protein 9)
- CHI3L1 (chitinase 3 like 1)
- CIAO3 (cytosolic iron-sulfur assembly component 3)
- CNGB3 (cyclic nucleotide gated channel subunit beta 3)
- CNIH1 (cornichon family member 1)
- CNOT4 (CCR4-NOT transcription complex subunit 4)
- COASY (Coenzyme A synthase)
- COBLL1 (cordon-bleu WH2 repeat protein like 1)
- COX5B (cytochrome c oxidase subunit 5B)
- CPNE6 (copine 6)
- DAXX (death domain associated protein)
- DDOST (dolichyl-diphosphooligosaccharide--protein glycosyltransferase non-catalytic subunit)
- DDX19A (DEAD-box helicase 19A)
- DEGS1 (delta 4-desaturase, sphingolipid 1)
- DEPDC5 (DEP domain containing 5, GATOR1 subcomplex subunit)
- DNASE1L1 (deoxyribonuclease 1 like 1)
- DOK4 (docking protein 4)
- DSG2 (desmoglein 2)
- DUS2 (dihydrouridine synthase 2)
- DUSP3 (dual specificity phosphatase 3)
- EED (embryonic ectoderm development)
- EIF4E2 (eukaryotic translation initiation factor 4E family member 2)
- EIF4EBP1 (eukaryotic translation initiation factor 4E binding protein 1)
- EML3 (EMAP like 3)
- ESRRA (estrogen related receptor alpha)
- ESS2 (ess-2 spliceosome associated protein)
- FCMR (Fc mu receptor)
- FERMT2 (FERM domain containing kindlin 2)
- FLJ11292
- FOLH1 (folate hydrolase 1)
- GABRG2 (gamma-aminobutyric acid type A receptor subunit gamma2)
- GFI1B (growth factor independent 1B transcriptional repressor)
- GGTLC2 (gamma-glutamyltransferase light chain 2)
- GIP (gastric inhibitory polypeptide)
- GOLGA7 (golgin A7)
- GPX7 (glutathione peroxidase 7)
- GRIN2C (glutamate ionotropic receptor NMDA type subunit 2C)
- GUCY1A2 (guanylate cyclase 1 soluble subunit alpha 2)
- H2AC6 (H2A clustered histone 6)
- HADHA (hydroxyacyl-CoA dehydrogenase trifunctional multienzyme complex subunit alpha)
- HAGH (hydroxyacylglutathione hydrolase)
- HCG4 (HLA complex group 4)
- HLA-DMA (major histocompatibility complex, class II, DM alpha)
- HMGCR (3-hydroxy-3-methylglutaryl-CoA reductase)
- HOXA5 (homeobox A5)
- IFNA2 (interferon alpha 2)
- IGHM (immunoglobulin heavy constant mu)
- JMJD6 (jumonji domain containing 6, arginine demethylase and lysine hydroxylase)
- KIFBP (kinesin family binding protein)
- LAGE3 (L antigen family member 3)
- LSR (lipolysis stimulated lipoprotein receptor)
- MAPKAPK5 (MAPK activated protein kinase 5)
- OXCT1 (3-oxoacid CoA-transferase 1)
- P4HTM (prolyl 4-hydroxylase, transmembrane)
- QTMAN (queuosine-tRNA mannosyltransferase)
- RFNG (RFNG O-fucosylpeptide 3-beta-N-acetylglucosaminyltransferase)
- SACK1E (scaffolding CK1 anchoring protein E)
- SATB1 (SATB homeobox 1)
- SH3BP5 (SH3 domain binding protein 5)
- STAT5B (signal transducer and activator of transcription 5B)
- TIMM17B (translocase of inner mitochondrial membrane 17B)
- TPD52L2 (TPD52 like 2)
- TSPAN4 (tetraspanin 4)
- YJU2 (YJU2 splicing factor homolog)
- ZC2HC1C (zinc finger C2HC-type containing 1C)
- ZNF586 (zinc finger protein 586)

Set: CPC014 PC3 24H-s1169-10.0
